Organism: Homo sapiens
Source: Enrichr library LINCS L1000 Chem Pert
Set type: genes differentially expressed after treatment with a drug or compound
Resource: https://clue.io/

Up-regulated or higher (34):
- ADH1B (alcohol dehydrogenase 1B (class I), beta polypeptide)
- APOD (apolipoprotein D)
- ATF3 (activating transcription factor 3)
- ATP1B1 (ATPase Na+/K+ transporting subunit beta 1)
- CA2 (carbonic anhydrase 2)
- CCL5 (C-C motif chemokine ligand 5)
- CEBPA (CCAAT enhancer binding protein alpha)
- DCN (decorin)
- DES (desmin)
- DYRK3 (dual specificity tyrosine phosphorylation regulated kinase 3)
- EDNRA (endothelin receptor type A)
- EGR1 (early growth response 1)
- H1-2 (H1.2 linker histone, cluster member)
- H2BC12L (H2B clustered histone 12 like)
- H2BC21 (H2B clustered histone 21)
- H2BC5 (H2B clustered histone 5)
- IDH2 (isocitrate dehydrogenase (NADP(+)) 2)
- IFI30 (IFI30 lysosomal thiol reductase)
- ITGA6 (integrin subunit alpha 6)
- LOX (lysyl oxidase)
- MEF2A (myocyte enhancer factor 2A)
- NUPR1 (nuclear protein 1, transcriptional regulator)
- OPTN (optineurin)
- PAPSS2 (3'-phosphoadenosine 5'-phosphosulfate synthase 2)
- PCOLCE2 (procollagen C-endopeptidase enhancer 2)
- PLTP (phospholipid transfer protein)
- PPP1R3C (protein phosphatase 1 regulatory subunit 3C)
- REEP1 (receptor accessory protein 1)
- SESN1 (sestrin 1)
- SORBS1 (sorbin and SH3 domain containing 1)
- SYNM (synemin)
- TPM2 (tropomyosin 2)
- TSPAN5 (tetraspanin 5)
- ZCCHC24 (zinc finger CCHC-type containing 24)

Down-regulated or lower (17):
- CCN1 (cellular communication network factor 1)
- CYP1A1 (cytochrome P450 family 1 subfamily A member 1)
- EREG (epiregulin)
- GATA3 (GATA binding protein 3)
- MAL (mal, T cell differentiation protein (MAL blood group))
- NRG1 (neuregulin 1)
- PDGFC (platelet derived growth factor C)
- PEG3 (paternally expressed 3)
- PHLDA1 (pleckstrin homology like domain family A member 1)
- PTPRO (protein tyrosine phosphatase receptor type O)
- RAB38 (RAB38, member RAS oncogene family)
- SLC25A13 (solute carrier family 25 member 13)
- SPEN (spen family transcriptional repressor)
- SPP1 (secreted phosphoprotein 1)
- TFF1 (trefoil factor 1)
- THBS1 (thrombospondin 1)
- TM4SF1 (transmembrane 4 L six family member 1)

Set: LJP006 BT20 3H-XMD-1150-10
